CPC013 NEU 24H-BRD-K64606589-10.0
Homo sapiens, Enrichr library LINCS L1000 Chem Pert

Set type: genes differentially expressed after treatment with a drug or compound
Resource: https://clue.io/

Up-regulated or higher (73):
ABCA4, AKAP9, ALOX15, ANPEP, AP2B1, AP2S1, ASB4, ASGR2, ASIC2, ASPN, ATG10, ATN1, BFSP2, BPI, BRCA2, BZW1, CACNB2, CCR9, CDC40, CDC42SE1, CDK10, CDK13, CDKN2A, CDKN2D, CEP57,
CEP97, CIB2, CNOT8, COL4A1, COL9A3, CPNE3, CTRB2, CTSS, DYNLL1, ECEL1, ELOVL2, EPHA3, EPHB2, FAM234B, FBLN1, FBXO11, GDF10, GNAT1, GPATCH8, GPR153, HMCES, HSD17B10, INPP1, ITCH, KAT7,
KHDC4, KHDRBS3, LIMCH1, MARCKS, MAU2, MIF, NR0B1, NR0B2, OR10J1, OR7A5, PIK3R3, PNKP, PPCDC, PPIL2, PRY, RC3H2, SLC11A2, SOX11, TGFB3, UBOX5, ZNF586, ZNF814, ZNF816

Down-regulated or lower (113):
- ABR (ABR activator of RhoGEF and GTPase)
- ACKR4 (atypical chemokine receptor 4)
- ACOX3 (acyl-CoA oxidase 3, pristanoyl)
- ACTB (actin beta)
- ADA (adenosine deaminase)
- ADARB1 (adenosine deaminase RNA specific B1)
- ADCK2 (aarF domain containing kinase 2)
- AICDA (activation induced cytidine deaminase)
- ALDH4A1 (aldehyde dehydrogenase 4 family member A1)
- AMOT (angiomotin)
- ANK1 (ankyrin 1)
- AP3S2 (adaptor related protein complex 3 subunit sigma 2)
- APC2 (APC regulator of Wnt signaling pathway 2)
- APOC1 (apolipoprotein C1)
- ARHGAP32 (Rho GTPase activating protein 32)
- ARHGAP33 (Rho GTPase activating protein 33)
- ARPP19 (cAMP regulated phosphoprotein 19)
- ASPM (assembly factor for spindle microtubules)
- BEX4 (brain expressed X-linked 4)
- BTBD3 (BTB domain containing 3)
- BTBD7 (BTB domain containing 7)
- C1orf54 (chromosome 1 open reading frame 54)
- CASC3 (CASC3 exon junction complex subunit)
- CBFA2T2 (CBFA2/RUNX1 partner transcriptional co-repressor 2)
- CCDC81 (coiled-coil domain containing 81)
- CCDC85B (coiled-coil domain containing 85B)
- CCNC (cyclin C)
- CD55 (CD55 molecule (Cromer blood group))
- CD58 (CD58 molecule)
- CDH4 (cadherin 4)
- CETN1 (centrin 1)
- CHML (CHM like Rab escort protein)
- CLCNKB (chloride voltage-gated channel Kb)
- CLEC7A (C-type lectin domain containing 7A)
- CLPTM1 (CLPTM1 regulator of GABA type A receptor forward trafficking)
- CLTB (clathrin light chain B)
- CNOT6 (CCR4-NOT transcription complex subunit 6)
- COL10A1 (collagen type X alpha 1 chain)
- CR2 (complement C3d receptor 2)
- CRB1 (crumbs cell polarity complex component 1)
- CREB1 (cAMP responsive element binding protein 1)
- CREM (cAMP responsive element modulator)
- CRISP3 (cysteine rich secretory protein 3)
- CRK (CRK proto-oncogene, adaptor protein)
- CSGALNACT2 (chondroitin sulfate N-acetylgalactosaminyltransferase 2)
- CXCL9 (C-X-C motif chemokine ligand 9)
- DCAF11 (DDB1 and CUL4 associated factor 11)
- DTNA (dystrobrevin alpha)
- ECPAS (Ecm29 proteasome adaptor and scaffold)
- EEA1 (early endosome antigen 1)
- EFCAB11 (EF-hand calcium binding domain 11)
- EHD3 (EH domain containing 3)
- EIF1AX (eukaryotic translation initiation factor 1A X-linked)
- EIF5A (eukaryotic translation initiation factor 5A)
- EPAS1 (endothelial PAS domain protein 1)
- ERG28 (ergosterol biosynthesis 28 homolog)
- FBLN1 (fibulin 1)
- GAPDH (glyceraldehyde-3-phosphate dehydrogenase)
- GAS8-AS1 (GAS8 antisense RNA 1)
- GDPD5 (glycerophosphodiester phosphodiesterase domain containing 5)
- GFPT1 (glutamine--fructose-6-phosphate transaminase 1)
- GRB10 (growth factor receptor bound protein 10)
- HAVCR1 (hepatitis A virus cellular receptor 1)
- HBB (hemoglobin subunit beta)
- HHLA1 (HHLA1 neighbor of OC90)
- HNRNPL (heterogeneous nuclear ribonucleoprotein L)
- HTR2C (5-hydroxytryptamine receptor 2C)
- ICA1 (islet cell autoantigen 1)
- ICOS (inducible T cell costimulator)
- ID2 (inhibitor of DNA binding 2)
- IDH2 (isocitrate dehydrogenase (NADP(+)) 2)
- IDUA (alpha-L-iduronidase)
- IFT81 (intraflagellar transport 81)
- IGLV6-57 (immunoglobulin lambda variable 6-57)
- IKBKE (inhibitor of nuclear factor kappa B kinase subunit epsilon)
- IL12A (interleukin 12A)
- INPP5B (inositol polyphosphate-5-phosphatase B)
- IRF5 (interferon regulatory factor 5)
- ISYNA1 (inositol-3-phosphate synthase 1)
- ITPR1 (inositol 1,4,5-trisphosphate receptor type 1)
- KIAA0319L (KIAA0319 like)
- LCOR (ligand dependent nuclear receptor corepressor)
- LHX2 (LIM homeobox 2)
- LLPH (LLP homolog, long-term synaptic facilitation factor)
- MCTP1 (multiple C2 and transmembrane domain containing 1)
- MFNG (MFNG O-fucosylpeptide 3-beta-N-acetylglucosaminyltransferase)
- MTFR1 (mitochondrial fission regulator 1)
- MYO10 (myosin X)
- NAV2 (neuron navigator 2)
- NOX4 (NADPH oxidase 4)
- NPR2 (natriuretic peptide receptor 2)
- NR2E3 (nuclear receptor subfamily 2 group E member 3)
- NUDT21 (nudix hydrolase 21)
- OAZ2 (ornithine decarboxylase antizyme 2)
- OXA1L (OXA1L mitochondrial inner membrane insertase)
- P3H2 (prolyl 3-hydroxylase 2)
- PLD1 (phospholipase D1)
- PPFIBP2 (PPFIB scaffold protein 2)
- PPP2R5B (protein phosphatase 2 regulatory subunit B'beta)
- PPP4C (protein phosphatase 4 catalytic subunit)
- PVALB (parvalbumin)
- PVR (PVR cell adhesion molecule)
- PYY (peptide YY)
- RPL39L (ribosomal protein L39 like)
- SRC (SRC proto-oncogene, non-receptor tyrosine kinase)
- STAMBP (STAM binding protein)
- TALDO1 (transaldolase 1)
- TANC2 (tetratricopeptide repeat, ankyrin repeat and coiled-coil containing 2)
- TNFRSF25 (TNF receptor superfamily member 25)
- TWF2 (twinfilin actin binding protein 2)
- YRDC (yrdC N6-threonylcarbamoyltransferase domain containing)
- ZCCHC24 (zinc finger CCHC-type containing 24)
- ZNF768 (zinc finger protein 768)
